trichostatin A-3077
Homo sapiens, Harmonizome dataset CMAP Signatures of Differentially Expressed Genes for Small Molecules

Set type: small molecule perturbation
Association: gene-small molecule associations by differential expression of gene following small molecule perturbation
Measurement: gene expression by microarray

Increased expression (100):
MYH10, FOXD1, DNAJC6, POU4F1, MAK, PFN2, PFKM, UNC13B, LHX2, BIK, ANK3, SATB1, APBB2, RNASE4, SERPINI1, KIF5C, ABHD6, SGCE, CD59, CDR2L, DUSP4, TSGA10, ETV1, NRF1, SNCA,
PRKAR2B, TRA, NFKBIB, ENTPD7, KIAA0513, GCH1, NMT2, DSP, PCDH9, CCDC181, MARCKS, MAP4, MAP3K12, PLA2G4A, AP1S1, SV2A, CD1A, ARMC9, MNMIP1, PDE6H, UBTD1, PLEKHA5, CHN2, BMP6, EFNA3,
TTC38, CPM, TNFRSF11B, KLF4, ZPR1P1, NDST1, AMIGO2, HOXA9, SLC1A3, ASPHD1, TSPAN13, SCARB2, RASGRP2, SCAMP5, HLA-DPA1, LOC730101, ZC3H13, PLS1, RASAL2, STX2, TRIM2, MYO6, TPD52L1, CCDC92, PAX5,
KCNG1, UST, STARD13, TMEM255A, MXD4, TDO2, ECI2, FGFR1, DPEP2, SEMA3A, ATP8A1, FCER1A, HERC5, ABCG1, NCAM1, MPZL1, H1-0, EXPH5, BLVRA, CSGALNACT1, ASB9, NRP1, RIMS3, SLCO3A1, MSI1

Decreased expression (100):
- CLTCL1 (clathrin heavy chain like 1)
- RNF25 (ring finger protein 25)
- MTHFS (methenyltetrahydrofolate synthetase)
- ANKRD55 (ankyrin repeat domain 55)
- MRPL12 (mitochondrial ribosomal protein L12)
- FES (FES proto-oncogene, tyrosine kinase)
- THOC6 (THO complex subunit 6)
- SPI1 (Spi-1 proto-oncogene)
- TRPV6 (transient receptor potential cation channel subfamily V member 6)
- PDE12 (phosphodiesterase 12)
- LANCL2 (LanC like glutathione S-transferase 2)
- UTP20 (UTP20 small subunit processome component)
- STAG3L4 (STAG3 cohesin complex component like 4 (pseudogene))
- GMIP (GEM interacting protein)
- RGS19 (regulator of G protein signaling 19)
- SKI (SKI proto-oncogene)
- ARG1 (arginase 1)
- MB (myoglobin)
- PEF1 (penta-EF-hand domain containing 1)
- H2BC11 (H2B clustered histone 11)
- ABCB4 (ATP binding cassette subfamily B member 4)
- TPM3 (tropomyosin 3)
- USP36 (ubiquitin specific peptidase 36)
- SCO2 (synthesis of cytochrome C oxidase 2)
- CFP (complement factor properdin)
- MRPL44 (mitochondrial ribosomal protein L44)
- PCNT (pericentrin)
- CD14 (CD14 molecule)
- FGL1 (fibrinogen like 1)
- KPTN (kaptin, actin binding protein)
- P2RY2 (purinergic receptor P2Y2)
- CLN6 (CLN6 transmembrane ER protein)
- SETD1A (SET domain containing 1A, histone lysine methyltransferase)
- GNL3LP1 (G protein nucleolar 3 like pseudogene 1)
- RTL8A (retrotransposon Gag like 8A)
- DDX60 (DExD/H-box helicase 60)
- COLQ (collagen like tail subunit of asymmetric acetylcholinesterase)
- HP (haptoglobin)
- TAB1 (TGF-beta activated kinase 1 (MAP3K7) binding protein 1)
- GSDMD (gasdermin D)
- GMEB1 (glucocorticoid modulatory element binding protein 1)
- PIGL (phosphatidylinositol glycan anchor biosynthesis class L)
- ERMAP (erythroblast membrane associated protein (Scianna blood group))
- TAF13 (TATA-box binding protein associated factor 13)
- AEN (apoptosis enhancing nuclease)
- FBXW4P1 (F-box and WD repeat domain containing 4 pseudogene 1)
- PIDD1 (p53-induced death domain protein 1)
- NCS1 (neuronal calcium sensor 1)
- RAB3IL1 (RAB3A interacting protein like 1)
- CAPN15 (calpain 15)
- SHPK (sedoheptulokinase)
- ERCC2 (ERCC excision repair 2, TFIIH core complex helicase subunit)
- MLPH (melanophilin)
- TNFRSF13B (TNF receptor superfamily member 13B)
- TRAF1 (TNF receptor associated factor 1)
- GNRH1 (gonadotropin releasing hormone 1)
- MBNL3 (muscleblind like splicing regulator 3)
- DENND2D (DENN domain containing 2D)
- DYSF (dysferlin)
- NOL12 (nucleolar protein 12)
- MMACHC (metabolism of cobalamin associated C)
- ERCC6L (ERCC excision repair 6 like DNA helicase)
- MANSC1 (MANSC domain containing 1)
- ZBTB3 (zinc finger and BTB domain containing 3)
- SLC43A1 (solute carrier family 43 member 1)
- FCGR1A (Fc gamma receptor Ia)
- MEFV (MEFV innate immunity regulator, pyrin)
- NOD2 (nucleotide binding oligomerization domain containing 2)
- NINJ2 (ninjurin 2)
- ZNF747 (zinc finger protein 747)
- FMNL1 (formin like 1)
- UNC93B1 (unc-93B1 regulator of TLR signaling)
- GPR132 (G protein-coupled receptor 132)
- ZBED1 (zinc finger BED-type containing 1)
- CXCR2 (C-X-C motif chemokine receptor 2)
- ITPKC (inositol-trisphosphate 3-kinase C)
- KIF24 (kinesin family member 24)
- ZNHIT2 (zinc finger HIT-type containing 2)
- RCAN3 (regulator of calcineurin 3)
- CEBPE (CCAAT enhancer binding protein epsilon)
- CDCP1 (CUB domain containing protein 1)
- SCGB2A2 (secretoglobin family 2A member 2)
- GTPBP6 (GTP binding protein 6)
- TDRD3 (tudor domain containing 3)
- PMF1 (polyamine modulated factor 1)
- PTPN7 (protein tyrosine phosphatase non-receptor type 7)
- GABRA2 (gamma-aminobutyric acid type A receptor subunit alpha2)
- ZNF813 (zinc finger protein 813)
- ADI1 (acireductone dioxygenase 1)
- UBXN8 (UBX domain protein 8)
- SIGLEC15 (sialic acid binding Ig like lectin 15)
- SCML2 (Scm polycomb group protein like 2)
- USP5 (ubiquitin specific peptidase 5)
- TTC27 (tetratricopeptide repeat domain 27)
- SLC25A15 (solute carrier family 25 member 15)
- HRAS (HRas proto-oncogene, GTPase)
- NOL10 (nucleolar protein 10)
- TOE1 (target of EGR1, exonuclease)
- TMED1 (transmembrane p24 trafficking protein 1)
- NOCT (nocturnin)
